Organism: Homo sapiens
Source: Harmonizome dataset Carcinogenome Chemical Perturbation Carcinogenicity Signatures
Set type: small molecule perturbation
Association: gene-small molecule perturbation associations by differential expression of gene following small molecule perturbation
Measurement: gene expression by L1000 assay

Increased expression (7):
ACAA1 MCOLN1 SNAP25 COMP EPN2 RRS1 CEP57

Decreased expression (10):
HAT1 TNIP1 LDHD TLCD3A SLC7A5 HEATR1 ARID4B TLK2 BCAP29 MAPKAPK3

Gene list: CRCGN016_MCF10A.WT.HP_24H:G05
alpha-methyldopa sesquihydrate 33.66 um perturbation at 24 h in MCF10A.WT.HP (Carcinogenome)
